# CPC019 A375 6H-BRD-K86899078-10.0

Organism: Homo sapiens
Source: Enrichr library LINCS L1000 Chem Pert
Set type: genes differentially expressed after treatment with a drug or compound
Resource: https://clue.io/

Up-regulated or higher (54):
- AAK1 (AP2 associated kinase 1)
- ABCC6 (ATP binding cassette subfamily C member 6)
- ADCY9 (adenylate cyclase 9)
- AFF1 (ALF transcription elongation factor 1)
- AKAP13 (A-kinase anchoring protein 13)
- ANKRD49 (ankyrin repeat domain 49)
- APPBP2 (amyloid beta precursor protein binding protein 2)
- ATF1 (activating transcription factor 1)
- ATF7IP (activating transcription factor 7 interacting protein)
- ATP6V0E1 (ATPase H+ transporting V0 subunit e1)
- BCKDK (branched chain keto acid dehydrogenase kinase)
- BCL10 (BCL10 immune signaling adaptor)
- BRD3OS (BRD3 opposite strand)
- C1orf56 (chromosome 1 open reading frame 56)
- CARMIL1 (capping protein regulator and myosin 1 linker 1)
- CASKIN2 (CASK interacting protein 2)
- CCDC144A (coiled-coil domain containing 144A)
- CD80 (CD80 molecule)
- CDC14A (cell division cycle 14A)
- CENPN (centromere protein N)
- CFLAR (CASP8 and FADD like apoptosis regulator)
- CLDN7 (claudin 7)
- CNTN1 (contactin 1)
- COL4A3 (collagen type IV alpha 3 chain)
- COLGALT2 (collagen beta(1-O)galactosyltransferase 2)
- CRTC3 (CREB regulated transcription coactivator 3)
- CRY2 (cryptochrome circadian regulator 2)
- CRYGA (crystallin gamma A)
- CRYGB (crystallin gamma B)
- DBH (dopamine beta-hydroxylase)
- DCAF11 (DDB1 and CUL4 associated factor 11)
- DDX18 (DEAD-box helicase 18)
- DOCK6 (dedicator of cytokinesis 6)
- EIF1AX (eukaryotic translation initiation factor 1A X-linked)
- EPB41L1 (erythrocyte membrane protein band 4.1 like 1)
- FSTL3 (follistatin like 3)
- HHLA1 (HHLA1 neighbor of OC90)
- HNRNPH3 (heterogeneous nuclear ribonucleoprotein H3)
- HSPH1 (heat shock protein family H (Hsp110) member 1)
- ITGB3BP (integrin subunit beta 3 binding protein)
- KRT12 (keratin 12)
- MELK (maternal embryonic leucine zipper kinase)
- MLF1 (myeloid leukemia factor 1)
- MMP1 (matrix metallopeptidase 1)
- MNAT1 (MNAT1 component of CDK activating kinase)
- OLFML2B (olfactomedin like 2B)
- PATJ (PATJ crumbs cell polarity complex component)
- PGAM1 (phosphoglycerate mutase 1)
- PTK2B (protein tyrosine kinase 2 beta)
- QTMAN (queuosine-tRNA mannosyltransferase)
- SGF29 (SAGA complex associated factor 29)
- SHC1 (SHC adaptor protein 1)
- STX1A (syntaxin 1A)
- ZNF10 (zinc finger protein 10)

Down-regulated or lower (32):
SOX11 RPA1 APOOL NQO2 AOX1 REEP4 LDB3 CAPRIN1 MYO1F CMAS HOXB8 API5 NPEPL1 HTR3A HAX1 IFT81 CBFA2T2 MVB12B DYRK2 PTPRK MPP3 RREB1 FXYD5 ADAMTS7 GNAS
NR3C1 PKLR IL1R1 ASF1B SYNRG DDX27 ASAP3
